Noretynodrel
Homo sapiens, Enrichr library LINCS L1000 Chem Pert Consensus Sigs

Set type: genes differentially expressed after treatment with a drug or compound
Resource: https://maayanlab.cloud/sigcom-lincs/#/Download

Up-regulated or higher (246):
PDE4DIP, FLNA, TIPARP, MZB1, USP9Y, MRPL57, SSR4, SLC27A3, CCND1, PLXND1, XPNPEP1, RBM26, SFTPB, CDKN1B, HMGA2, ID3, CD83, RTN4, CADPS2, LMO4, BMP4, G0S2, OAS1, NUP62, EGF,
ITSN1, CAST, COL6A2, LIMCH1, PRKAR2B, CARMIL1, NKX3-1, ZCCHC2, CD1E, TBC1D8, DPYSL2, MT1E, PACSIN2, CAPN2, WASHC4, SLC6A14, CD99, NUDT4, CRYBG3, SLC25A32, ZFP36L2, SCG3, SORD, MT1M, ARHGAP29,
DPP4, EIF1AY, DPYSL3, ORM1, EIF4G1, ANXA10, SLC2A3, CASP10, MAOB, PDE8B, TERF2, CD44, CAV1, VTCN1, IGF1R, GNAS, CHST15, STEAP3, DDX3Y, ARMCX3, NRN1, KLK2, G3BP2, PDE4B, ID1,
GALNT7, SYBU, DUSP6, ANXA3, NCAPD3, SERTAD2, CYP4B1, UBE2I, ACOT9, COX7C, PIM2, ITPRID2, ZBTB20, AKAP1, SLC1A3, CHPT1, ADO, ARMCX6, HACD1, KYNU, BHLHE41, CORO1C, SH3TC1, JPT1, MXRA5,
AHR, SERPINB9, TCF3, KLK3, GPRC5A, SRSF7, NFATC3, SSPN, FADD, U2AF1, CREB3L2, CCDC86, RGCC, TM9SF3, UCP2, FN1, MRPS16, ALOX5, LTF, GREB1, SHB, TMT1A, EGR2, ANXA5, MYLK,
USP13, COL4A3, MSLN, MT1F, DNTT, SON, RBPMS, PLBD1, PLK1, PROM1, COL6A1, SFTPA2, CKAP4, ADIRF, CHRDL1, PWP1, TRAM1, TBC1D9, KRT19, CASD1, NPR3, A2M, IRS1, MLPH, IL6ST,
CEACAM6, DUSP5, DDX21, TNS3, TGFBI, NOL3, FGB, EGFL6, EIF5, GPM6B, NRP1, MAMLD1, IGF1, CYP27B1, IL27RA, TCIM, NDUFB4, ARHGAP12, SERPINA1, LPL, NFIB, ISCU, MAGEA6, RCBTB2, WNT5B,
KDM5D, SERINC5, KCTD12, TIMP3, PEG10, SERF2, AZGP1, AKAP12, ST6GAL1, TUBGCP3, APOD, MX1, ATP8B1, DNAJA3, MTMR2, SPATS2L, NELL2, TMC5, GNMT, POLR3E, PHLDA1, SLC35E3, DBI, MSMB, SFTPC,
FGG, CRISP3, ZFPM2, CP, ALDH1A3, MYOF, SCAND1, AHNAK, RHOBTB3, LPP, LAMB1, ABCC3, SMAD1, NMU, RFTN1, PDGFC, KPNB1, TFPI, S100A10, AQP3, SLPI, CCN2, SMCO4, CRYBG1, RBM47,
POU2AF1, COG7, STK39, TNFRSF21, MAGEA12, GTSE1, ANO1, GNPTAB, DKK1, FAM120A, SLC35F2, LGALS3, SFPQ, CPM, CIB1, CHI3L2, IFI44L, CDC20, MAGEA3, COL11A1, CAV2

Down-regulated or lower (248):
REG3A, FKBP14, PTGS2, DEFA5, COMMD8, SLC25A14, SFRP1, COXFA4L2, HAT1, ATP11B, GCA, LARP6, KLK6, IFI6, CASP1, IL6, KRT6A, TPD52L1, GCC2, CYFIP2, GSTA1, LRRN3, HSDL2, PGAP2, AKR1B1,
HMGCR, PDGFD, MBP, TPBG, KRT20, FBN2, GPR88, EFNB3, CA12, UPP1, CST3, SPRY2, LAPTM4B, BDH2, MN1, EXT2, MAP3K8, FNDC3B, MAP7, TECR, THBD, IGFBP2, TAC1, RTN3, TRIM22,
FXYD1, TST, INHBA, IL18RAP, RAB40B, BMP7, TXNDC9, SERPINB2, COL16A1, NOTCH1, FABP1, PSEN1, ATG14, WT1, FOSB, PLTP, ALDH3A2, AGRN, GGH, FGFR3, TSPAN6, MGAM, PSMC6, UGT2B17, SULT1B1,
ZNF410, TUFT1, TIMM9, LGALS4, SLC3A1, RP2, NUTF2, NPC1, JUND, EPHX1, PLAT, GADD45B, SFRP4, SPRR1B, S100A9, ANO3, PALM, CCNB1IP1, APBB2, CDK18, SMC1A, RFC2, TSPAN14, CD2, SRPK1,
DSG3, CLTB, RNASE1, PRAME, CTSV, KRT6B, IL32, PRKACB, INSIG1, EYA1, BTBD3, REG1A, VCAM1, MOAP1, RBP1, NAV3, RNMT, CXCL14, NOSIP, DLK1, GALNT11, APOBEC3G, C1QA, SPINT2, FOS,
MUC2, APLP1, EMX2, DNAJC3, IMPA2, CDKN1C, SIGIRR, MSMO1, TM7SF2, ATP13A2, NDRG1, EIF5A, VIPAS39, IL2RB, PCCA, CDK19, PRF1, COMP, PCDH9, SLC37A4, KLK8, CCL5, HDDC2, KLK5, GPX3,
SLC27A2, LRRC17, GRIA2, RIT1, ACKR3, ADAMTS1, MYC, ATP8A1, NDEL1, PSMB3, ZFAND1, PCK1, EIF2S3, HYOU1, TLE4, POF1B, WASF1, CLU, EREG, RORA, SMARCD3, PPARD, GRN, BAMBI, GCH1,
CRYL1, MCTP1, ABCB6, CORO1A, HSPA2, BCL2A1, TMEM14A, CLCA4, KIAA0930, SLC7A1, CST7, GPR137B, CD36, ACSL1, KLK7, NSMF, HEATR1, POLR1D, ID4, CPB1, IFRD2, PENK, DNTTIP2, MAST4, S100A12,
CHP1, MKNK1, NPC2, AKR1C3, GALNT3, SIX3, F12, CLCA1, C1QTNF3, EFNA3, REG1B, TMEM106C, COL2A1, CYB561, CCDC85B, FGF9, FAM131A, PLS3, QSOX1, CDKN2A, BSG, LAMP5, STAR, LYN, KRT23,
DSP, LGR5, GOLGA7, DEFA6, TLR4, SCPEP1, CYB5R1, AKR1B10, HNRNPL, UGT2B15, IGFBP3, MNDA, CPA3, CLIC3, TNNT1, CLPX, NTS, TMOD1, MLF1, ZDHHC13, ATP6V1D, CASP2, ACSM3
